# CRCGN016_MCF10A.WT.HP_24H:B12

Organism: Homo sapiens
Source: Harmonizome dataset Carcinogenome Chemical Perturbation Carcinogenicity Signatures
Set type: small molecule perturbation
Association: gene-small molecule perturbation associations by differential expression of gene following small molecule perturbation
Measurement: gene expression by L1000 assay

chrysene 10.36 um perturbation at 24 h in MCF10A.WT.HP (Carcinogenome)

Increased expression (73):
MEF2C, SPAG4, ST3GAL5, IKBKB, FZD1, GSTZ1, LGMN, PHKA1, CDK19, CCNA1, CADM1, TCFL5, UGT2B17, ST8SIA4, ACTC1, HBB, SLN, TNNI2, KLHL12, GFOD1, ATP2A1, RNF146, GREM2, MMRN1, MKNK1,
TMEM123, SMAP1, CASQ2, ACKR3, GNAI2, SLC43A3, HLA-DOB, ACTA1, IL21R, HHEX, PYGM, RBMS3, MYH2, BCAS4, DOCK3, APOD, GSDME, PKIA, SERHL2, KLHL29, KLHL41, PDLIM3, P2RY14, DUOX1, CSRP3,
AKAP12, ADAMTS1, CTLA4, GRAMD2B, MYL11, TNNC2, CFH, CHRNB1, KRT5, NUBP2, NKX2-1, SLC36A1, BARD1, DGKI, MYOC, MB, MYL1, PDE6D, TNNI1, CASQ1, FCGBP, ABCA6, WASHC5

Decreased expression (57):
UFM1 YME1L1 AKR7A2 FOS MRPS2 CHMP4B HMG20B MSMO1 AKR7A3 DECR1 MTFR1 COQ4 PPP1R26 ABI1 NQO2 SMC1A ACAA1 TRAP1 PAEP WAC MATK NAA16 TIMP1 PDGFC ZNF189
LINC02762 EDF1 UBAC1 GDI2 SIGIRR SH3BGRL3 SSNA1 TSPAN3 CSF3R ATP7B FBXO7 AGMAT MGST3 BBS1 INKA2 TLK2 SLC25A1 NSMF TTC38 FXN TOB1 CBY1 OARD1 GRINA PROSER1
SSR1 IFT88 PTOV1 ATP5IF1 PMPCA USH1C RIDA
